Organism: Homo sapiens
Source: Harmonizome dataset LINCS L1000 CMAP CRISPR Knockout Consensus Signatures
Set type: gene perturbation
Association: gene-gene associations by differential expression of gene A following perturbation of gene B
Measurement: gene expression by L1000 assay

Increased expression (250):
XIC, MECOM, FIS1, PRDX2, ANXA3, TLCD3A, GSTM3, GNAS, CXCL8, LIMCH1, TSPAN8, IMPA2, FBN2, IFIT1, KCNJ15, GULP1, SCG5, MATN2, AGR2, ADAMTS1, WFDC2, ENPP2, CD55, TNFRSF10B, TCIM,
IFI44L, HSPA1A, MPZL2, TENT5A, SLC39A6, MAP7, AOC1, KLK11, AK1, ARMCX2, MAPKAPK5, TSPAN1, F2RL1, ID1, CLEC2B, IKZF1, PCOLCE, SNHG32, COMMD10, BLTP2, TMEM243, BMP2, BAZ2B, LRRC17, LOX,
LPAR1, MYRF, MEOX2, FOLR1, AKR1C3, PLCB1, SCGB2A1, TLE4, OXA1L, RELB, PDGFD, SLPI, OAS3, LMO2, TUFT1, SMC1A, KIF2C, BTBD3, CSF3R, ADAM28, HACD3, PITX3, RNASET2, TFF1, CCNG1,
ACKR3, SULT1C2, PFDN5, ADGRL2, ABLIM1, PFKM, TRIB3, CDKN1C, DNAJC12, HSPA6, MCL1, TRIM22, DYNLL1, S100A4, ASS1, IFITM1, CUX1, IFITM3, PPP1R13B, FBN1, SLC2A10, RGS5, GALNT14, TXNDC9, CX3CR1,
CNPY2, GALNT6, HERC6, FA2H, BST2, MYO5C, PLAGL1, PDLIM1, CD34, DLD, DKK1, SERPINB6, CHMP4A, ZSCAN31, DCTN4, CXCL1, AHNAK2, S100P, CFI, SIX1, TNFAIP6, GCA, KDELR3, DOK5, CDA,
MSRB2, CAPRIN1, TMPRSS4, STC2, DLG1, SLIT2, IRF1, DYNLT1, MGLL, MX2, DNAJA1, LAMB1, SLC14A1, MN1, ENSA, UBA6, NFKBIE, TNNC1, ZNF83, GNG11, ALOX5AP, PUDP, NREP, RIT1, SMAD7,
NFKB1, RBM5, GPX7, TFPI2, TPD52L1, RPRD1A, CALCA, MSX1, WNT5A, PLAG1, PSMB8, LGALS3BP, TMEM230, ARPC3, ASRGL1, GSTP1, HMGN3, CDS1, SLC16A4, SCEL, TLR4, DDIT3, CYB5R2, MID1IP1, CA2,
CCN3, EFNA1, TMEM176B, TLR2, SOX17, RAB32, LMAN1, NSA2, PAM, CHKB, STUB1, ATP5MJ, UTRN, PPIC, ESR1, PITX1, IFI44, USP34, C3orf52, CDCA4, RAB1A, DAZAP2, TJP2, BAG1, S100A14,
PTHLH, C1orf54, CNTN1, RNF130, COPS6, ACTR10, RGS3, GLT8D2, RPS5, MLF1, DKK2, HOXD1, MANBA, RPS14P3, IL1B, RIPK2, SLC2A5, LTA4H, MS4A6A, FKBP14, MMP2, DLST, PAK1, XPO7, CLEC3B,
RGS13, GNG10, HSPA4L, PLLP, CREB5, SH3BP4, UBE2E1, ARPC1A, SFTPB, HIPK3, FSTL1, PPARG, MRPL42, IGFBP6, MANSC1, ELOB, BDH2, ORMDL2, ADCY7, ITGB6, KCNE4, TSPAN5, PRSS8, AREG, TMEM126B

Decreased expression (249):
RPS4Y1, EIF1AY, KDM5D, CHP1, MT1X, HS2ST1, MT1F, MT1H, DDX3Y, MT1G, RB1, MT1HL1, RAP2A, PCK2, MT2A, KRT23, C1orf115, SLC26A2, MMP7, AKAP12, ALDOB, TMEM158, IGFBP2, GABRP, MT1E,
SORBS2, EIF5A, NTS, APOD, TPD52, DHDDS, KRT5, PTPRZ1, MT1M, GLDC, AEBP1, ZBTB16, DIPK1A, STK10, ELF5, ANPEP, POU2AF1, SORBS1, CIAO3, TUBB2A, A2M, PUF60, SRC, SLC16A1, CXADR,
PCK1, DDIT4, KRT14, SOX10, MCOLN1, JCHAIN, RARRES1, HMGN4, FKBP5, CNN3, KRT15, BTG1, CXCL13, MMP9, STAB1, CCL21, RCBTB2, CYP1B1, DPEP1, ACOT7, PRKAR2B, NFIB, MEF2C, MAGEA3, CDK5R1,
NELL2, PBLD, ITIH2, DAXX, ALOX15B, KAT2B, ZNF395, AK4, S100A7, PTPRCAP, ALCAM, PDLIM3, FRZB, KDM5A, MAD1L1, PIP, CYP3A4, AKAP1, CLU, NTRK2, SYNM, DCXR, PDE8B, MFGE8, ABHD4,
CALB2, SLC5A6, CYP4F2, KYAT3, DHRS11, SLC26A3, NRN1, AGPAT5, RGS1, NCAM1, FCGBP, MYBL1, APOB, FASN, OCRL, PCDH9, PCSK5, AKT3, IGFBP5, GAD1, CCL5, THAP11, TDO2, CHN1, MXI1,
PRG2, LRP4, ZNF589, HPD, ACTN1, NSDHL, CES1, RELN, RCAN1, CUTA, HGS, RARRES2, XPNPEP1, CREB3L2, BBX, NPM3, BOP1, PTMS, BRD4, MID1, USP9Y, HPGD, DGKZ, NR2F1, CLC,
LPAR6, ITGA8, ZNF148, SLC38A10, AZGP1, NDRG2, NPEPL1, ZMIZ2, C1S, SLAMF1, GGH, TGFB1, MMP11, ADCY2, GGCT, LCK, CCL19, VGF, LSM5, ADAMDEC1, ACTG2, RUBCNL, PCNA, TARDBP, ZNF91,
CTH, NCKAP1, DEFA5, GSDME, RHOC, SNX10, KANK1, ADAT1, CYP2C9, KRAS, ABHD2, SFRP1, NR5A2, SAT1, GGA1, GUCA2A, WIF1, PACSIN2, GCLM, GPM6A, DGAT1, PRKACB, FABP1, AADAC, NPY1R,
UBE2G1, NCF4, NPTXR, HNRNPL, GBA3, SEC14L1, FDXR, NT5E, ARNT2, PTDSS1, CDH1, HMGA1, DNASE1L3, NINL, TUBB2B, TMEM106B, IKBKE, KLK5, AP1AR, DNMT3B, F12, MZB1, H1-2, MAPKBP1, HAMP,
SAP30, LDLRAD4, GNG12, MAN1A2, C2, UGT2B15, PIPOX, C1QA, LRRC8B, SERPINE2, PYGB, MAST2, TMT1A, COQ8A, H1-4, PLXNB2, IL2RB, PFKL, CSRP3, UGT2B17, F3, CD163, TNIK, SF3A2

Gene set: SERPINB3
serpin peptidase inhibitor, clade B (ovalbumin), member 3.  (NCBI Entrez Gene Database, 6317)
Link: https://ncbi.nlm.nih.gov/gene/6317
